Organism: Homo sapiens
Source: Enrichr library LINCS L1000 Chem Pert Consensus Sigs
Set type: genes differentially expressed after treatment with a drug or compound
Resource: https://maayanlab.cloud/sigcom-lincs/#/Download

Up-regulated or higher (249):
ACADVL, ACKR1, ACSL1, ADAMTS5, ALCAM, ALDH1A2, AMOTL2, ANGPTL2, APOD, ARHGAP29, ARMCX3, ARMCX6, ASCL1, ASRGL1, AZGP1, AZU1, BASP1, BCAM, BIK, BRD4, BTG1, BUB1, CADM1, CALM3, CAMKK2,
CAPN2, CBX1, CCDC47, CCDC86, CCN3, CCNB2, CCNE1, CDK5RAP3, CDKN1B, CEP55, CHAC1, CHMP4A, CHRDL1, CISD1, CLDN3, CLU, COL15A1, COL9A2, CPE, CRABP2, CRK, CRY1, CSRP2, CSTA, CTSK,
CXADR, CXCL1, CXCL14, CXCL5, CXCL6, CYB5A, CYP1A1, CYP1B1, DAAM1, DCLK1, DEFB1, DIO2, DIPK1A, DLGAP5, E2F8, ECT2, EFHD1, EFR3A, ERBB4, ESR1, EXPH5, FERMT2, FGR, FLG, FNBP1,
FOXA1, FOXM1, GABRP, GATA3, GEM, GLA, GLDC, GPATCH8, GPM6B, GREM1, HDAC9, HLA-B, HLA-F, HNMT, HOXB2, HOXB6, HSPA8, IARS2, IGF1, IRF6, KAZN, KCTD12, KIF11, KLC2, KLF13,
KLHL9, KLK10, KLK11, KLK13, KLK5, KLK6, KLK8, KMT5B, KRT1, KRT14, KRT17, KRT7, KYNU, LCK, LCN2, LGALS1, LGALS3, LGR5, LHFPL6, LMO4, LRIG1, LTBP3, LTF, LYST, MAP4K4,
MAP7, MCM10, MEOX1, MFHAS1, MICAL3, MID1IP1, MMP10, MMP12, MMP3, MMP7, MREG, MRTO4, MSRA, MUC16, MYBL1, NAT1, NDUFV1, NECTIN2, NEFH, NFATC3, NFATC4, NPTN, NRN1, NRXN2, NSF,
NT5DC2, NUDT9, NUP85, OLFML2A, OSR2, P4HTM, PALLD, PBK, PBX3, PCP4, PCSK1, PDGFRL, PFKL, PFKP, PGAM1, PGGHG, PI3, PIEZO1, PIK3C2B, PIP, PLEKHF1, PMP22, PPL, PPP2R5E, PROM1,
PRUNE2, PTN, PWP1, RAB11FIP1, RAB1B, RAB25, RAI2, RBM38, RGCC, RND3, RPP38, S100A7, S100A9, SAMD4A, SCARA3, SCGB1D2, SCGB2A2, SCN3A, SCUBE2, SDHA, SERPINB4, SFRP4, SGMS1, SH3YL1, SHCBP1,
SIK3, SIX2, SLC38A10, SLC39A6, SMAD1, SNAP25, SNRNP70, SORBS2, SOX9, SPEN, SPINK2, SPOCK1, SPON2, SQOR, SSBP2, STC1, STC2, STK26, SUN1, SUV39H1, SYBU, TACSTD2, TBX3, TENM1, TFAM,
TFAP2C, TLE1, TMEM267, TNC, TNFAIP2, TNFRSF21, TNFRSF25, TOX3, TRIM29, TRPS1, TSPAN12, TTK, TUBB2A, TUG1, UBE2G2, USP18, VSNL1, VTCN1, WDTC1, WFDC2, ZBTB18, ZKSCAN1, ZNF12, ZNF586

Down-regulated or lower (244):
ABCA8, ABCC3, ABCC4, ACAA2, ACLY, ADGRG2, ADGRG6, ADH5, AKR1B10, AKR1C3, ALDH1A1, ALDH3A1, ANPEP, ANXA4, AREG, ARNT2, ATP1A2, BSG, C1QA, C1QB, C7, CA2, CANX, CAVIN2, CCDC91,
CCNG1, CD163, CD200, CD40, CD52, CD69, CDKN1C, CEACAM7, CEMIP, CES2, CHIC2, CHP1, CIAO2B, CKS2, CLEC7A, CLIC5, CNPY3, COLEC11, COLEC12, COX6B1, CTNND1, CTR9, CTSE, CTSZ, CXCL13,
CXCL9, CYBRD1, CYTL1, DAPK1, DIRAS3, DMBT1, DNAJB4, DSE, DUSP1, DYNLT1, EDEM2, EDN3, EFEMP1, EIF5, ELOB, EML4, EZR, F13A1, F2RL1, FABP1, FADS1, FBN2, FCGR2A, FCN3, FKBP5,
FLNB, FLRT2, FN1, FOLR2, FOXF1, FTH1, GCNT3, GMFG, GNAS, GSTO1, GYPC, HERPUD1, HLA-DMB, HLA-DQA1, HOPX, HPGD, HPGDS, HSBP1, HSD17B11, HSPA1A, HSPH1, IFRD1, ITGA6, ITM2C, JCAD,
KLHL41, KRT8, LAMB1, LAMP5, LGALS3BP, LGALS4, LHFPL2, LMO2, LMO3, LPL, LSM5, LXN, LYZ, MALL, MAOA, MARCO, MAT2B, MBOAT2, MDK, MED28, MLF1, MOXD1, MRPL18, MS4A4A, MSR1,
MUC13, MUC5B, MYBPC1, MYH10, MYL1, MYL2, NELL1, NNMT, NPY1R, NRGN, NRP1, NSG1, PANK2, PAPSS2, PBLD, PCNA, PCSK6, PDCD4, PDIA6, PGD, PIGB, PLA2G2A, PLAC8, PLAT, PLN,
PLSCR4, PNMA2, POLR2I, POSTN, POU2AF1, PRDX6, PRELID3B, PRKAR2B, PRKCQ, PRNP, PTGIS, PTP4A1, PXMP2, RAB5IF, RAMP1, RBP1, RCN2, RGS1, RGS10, RGS4, RPL36, RPS4Y1, SAMSN1, SCD, SCD5,
SEL1L3, SERP1, SERPINB1, SERPINE2, SERPING1, SESN1, SFTPA2, SFTPD, SGK1, SH3BGRL3, SIK1, SLC16A1, SLC16A4, SLC1A1, SLC20A1, SLC25A24, SLC35D2, SLC4A4, SLC6A15, SLC7A7, SLCO4A1, SLN, SNRNP25, SNRPG, SNX5,
SOX11, SRC, SRGN, SSR3, SSR4, STAR, STK24, STOM, STX1A, SURF1, TAL1, TCF21, TCP1, TDP2, TESC, TFPI, TGFBR2, THBD, TIMM17B, TLK1, TM4SF1, TM6SF1, TMEM230, TMEM50B, TNFAIP8,
TNNC1, TNNI1, TNNT1, TOP1, TP53I3, TRAM1, TSPAN1, TSPAN13, TSPAN8, TYMS, TYROBP, UBE2D3, UGDH, UQCR11, VSIG4, WASF1, WIF1, YIPF5, ZNF589

Gene list: Retrorsine
